Set: Gallic acid (hydrate)_COLO 205
Species: Homo sapiens
Database: Harmonizome dataset Tahoe Therapeutics Tahoe 100M Perturbation Atlas
Description: Gallic acid (hydrate) perturbation in COLO 205 cell line (Tahoe Therapeutics)
Set type: drug perturbation
Association: gene-drug perturbation associations by differential expression of gene following drug perturbation
Measurement: gene expression by RNA-seq

Increased expression (100):
- SNTB1 (syntrophin beta 1)
- PARP14 (poly(ADP-ribose) polymerase family member 14)
- CHST11 (carbohydrate sulfotransferase 11)
- HSP90B1 (heat shock protein 90 beta family member 1)
- BTBD9 (BTB domain containing 9)
- EPSTI1 (epithelial stromal interaction 1)
- DNAJC15 (DnaJ heat shock protein family (Hsp40) member C15)
- SPATS2L (spermatogenesis associated serine rich 2 like)
- TMEM62 (transmembrane protein 62)
- NCKAP5 (NCK associated protein 5)
- SLC12A2 (solute carrier family 12 member 2)
- SP100 (SP100 nuclear body protein)
- MBNL2 (muscleblind like splicing regulator 2)
- STAT1 (signal transducer and activator of transcription 1)
- B4GALT5 (beta-1,4-galactosyltransferase 5)
- FOXP1 (forkhead box P1)
- RUNX1 (RUNX family transcription factor 1)
- RIGI (RNA sensor RIG-I)
- PHF3 (PHD finger protein 3)
- SPATA13 (spermatogenesis associated 13)
- TOP2A (DNA topoisomerase II alpha)
- NKD1 (NKD inhibitor of Wnt signaling pathway 1)
- FNDC3A (fibronectin type III domain containing 3A)
- STK24 (serine/threonine kinase 24)
- SYNE2 (spectrin repeat containing nuclear envelope protein 2)
- LMAN1 (lectin, mannose binding 1)
- RASSF6 (Ras association domain family member 6)
- CANX (calnexin)
- PLSCR1 (phospholipid scramblase 1)
- NAALADL2 (N-acetylated alpha-linked acidic dipeptidase like 2)
- OARD1 (O-acyl-ADP-ribose deacylase 1)
- CPEB4 (cytoplasmic polyadenylation element binding protein 4)
- YAP1 (Yes1 associated transcriptional regulator)
- OAS1 (2'-5'-oligoadenylate synthetase 1)
- RABGAP1L (RAB GTPase activating protein 1 like)
- MECOM (MDS1 and EVI1 complex locus)
- EHBP1 (EH domain binding protein 1)
- PRKG1 (protein kinase cGMP-dependent 1)
- SPRED1 (sprouty related EVH1 domain containing 1)
- MBD5 (methyl-CpG binding domain protein 5)
- ITGA2 (integrin subunit alpha 2)
- SLC44A1 (solute carrier family 44 member 1)
- ARL6IP1 (ARL6 interacting reticulophagy regulator 1)
- CHD9 (chromodomain helicase DNA binding protein 9)
- ADAR (adenosine deaminase RNA specific)
- MAN1A1 (mannosidase alpha class 1A member 1)
- FUT8 (fucosyltransferase 8)
- LRBA (LPS responsive beige-like anchor protein)
- DIAPH3 (diaphanous related formin 3)
- KLF3 (KLF transcription factor 3)
- IFIH1 (interferon induced with helicase C domain 1)
- TM9SF2 (transmembrane 9 superfamily member 2)
- NRIP1 (nuclear receptor interacting protein 1)
- ZC3HAV1 (zinc finger CCCH-type containing, antiviral 1)
- MACF1 (microtubule actin crosslinking factor 1)
- LRCH1 (leucine rich repeats and calponin homology domain containing 1)
- IFIT3 (interferon induced protein with tetratricopeptide repeats 3)
- LCORL (ligand dependent nuclear receptor corepressor like)
- AKAP11 (A-kinase anchoring protein 11)
- PLCB1 (phospholipase C beta 1)
- IFNGR1 (interferon gamma receptor 1)
- SYT1 (synaptotagmin 1)
- PATJ (PATJ crumbs cell polarity complex component)
- DHX15 (DEAH-box helicase 15)
- CAB39 (calcium binding protein 39)
- CHD1 (chromodomain helicase DNA binding protein 1)
- RNF43 (ring finger protein 43)
- ATXN1 (ataxin 1)
- UTRN (utrophin)
- RNF149 (ring finger protein 149)
- TDRD7 (tudor domain containing 7)
- TNS4 (tensin 4)
- RBM26 (RNA binding motif protein 26)
- AVL9 (AVL9 cell migration associated)
- USP54 (ubiquitin specific peptidase 54)
- NCOA2 (nuclear receptor coactivator 2)
- TMED2 (transmembrane p24 trafficking protein 2)
- MKI67 (marker of proliferation Ki-67)
- GOLGA2 (golgin A2)
- TDRD3 (tudor domain containing 3)
- IGF1R (insulin like growth factor 1 receptor)
- RABGAP1 (RAB GTPase activating protein 1)
- MCTP2 (multiple C2 and transmembrane domain containing 2)
- DDX5 (DEAD-box helicase 5)
- AGR2 (anterior gradient 2, protein disulphide isomerase family member)
- HDLBP (high density lipoprotein binding protein)
- GBP2 (guanylate binding protein 2)
- ELF2 (E74 like ETS transcription factor 2)
- FMN1 (formin 1)
- CFAP44 (cilia and flagella associated protein 44)
- TC2N (tandem C2 domains, nuclear)
- SEL1L (SEL1L adaptor subunit of SYVN1 ubiquitin ligase)
- STARD4 (StAR related lipid transfer domain containing 4)
- XRN1 (5'-3' exoribonuclease 1)
- SAMD4A (sterile alpha motif domain containing 4A)
- TTC17 (tetratricopeptide repeat domain 17)
- CENPF (centromere protein F)
- AOPEP (aminopeptidase O (putative))
- HSPA5 (heat shock protein family A (Hsp70) member 5)
- POU2F1 (POU class 2 homeobox 1)

Decreased expression (100):
- GAPDH (glyceraldehyde-3-phosphate dehydrogenase)
- EGR1 (early growth response 1)
- ERBIN (erbb2 interacting protein)
- FNDC3B (fibronectin type III domain containing 3B)
- LMO7 (LIM domain 7)
- RAB7A (RAB7A, member RAS oncogene family)
- AREG (amphiregulin)
- FTH1 (ferritin heavy chain 1)
- LYZ (lysozyme)
- NDRG1 (N-myc downstream regulated 1)
- ERO1A (endoplasmic reticulum oxidoreductase 1 alpha)
- STS (steroid sulfatase)
- EZR (ezrin)
- FOS (Fos proto-oncogene, AP-1 transcription factor subunit)
- HLA-B (major histocompatibility complex, class I, B)
- PRKCA (protein kinase C alpha)
- JUN (Jun proto-oncogene, AP-1 transcription factor subunit)
- EPS8 (EGFR pathway substrate 8, signaling adaptor)
- C6orf132 (chromosome 6 open reading frame 132)
- SLC38A1 (solute carrier family 38 member 1)
- ACTG1 (actin gamma 1)
- PKM (pyruvate kinase M1/2)
- PTMA (prothymosin alpha)
- DSCAM (DS cell adhesion molecule)
- B2M (beta-2-microglobulin)
- UBC (ubiquitin C)
- DIAPH1 (diaphanous related formin 1)
- IGFBP3 (insulin like growth factor binding protein 3)
- TPT1 (tumor protein, translationally-controlled 1)
- P4HB (prolyl 4-hydroxylase subunit beta)
- LOC102724023 (glutamine amidotransferase class 1 domain containing 3B)
- ARHGAP26 (Rho GTPase activating protein 26)
- MCL1 (MCL1 apoptosis regulator, BCL2 family member)
- PLA2G2A (phospholipase A2 group IIA)
- KRT19 (keratin 19)
- NT5C3A (5'-nucleotidase, cytosolic IIIA)
- POTEF (POTE ankyrin domain family member F)
- BAIAP2L1 (BAR/IMD domain containing adaptor protein 2 like 1)
- ERN1 (endoplasmic reticulum to nucleus signaling 1)
- SQSTM1 (sequestosome 1)
- SORBS1 (sorbin and SH3 domain containing 1)
- MYH14 (myosin heavy chain 14)
- LOC112694756 (uncharaterized LOC112694756)
- MGAT5 (alpha-1,6-mannosylglycoprotein 6-beta-N-acetylglucosaminyltransferase)
- SEC31A (SEC31 homolog A, COPII component)
- POLR2A (RNA polymerase II subunit A)
- EPB41L1 (erythrocyte membrane protein band 4.1 like 1)
- EXT1 (exostosin glycosyltransferase 1)
- ANXA2 (annexin A2)
- VEGFA (vascular endothelial growth factor A)
- CYP3A5 (cytochrome P450 family 3 subfamily A member 5)
- HLA-C (major histocompatibility complex, class I, C)
- TM4SF1 (transmembrane 4 L six family member 1)
- DSCAML1 (DS cell adhesion molecule like 1)
- MSI2 (musashi RNA binding protein 2)
- TRIM2 (tripartite motif containing 2)
- SLC2A1 (solute carrier family 2 member 1)
- N4BP2L2 (NEDD4 binding protein 2 like 2)
- CYSTM1 (cysteine rich transmembrane module containing 1)
- PABPC1 (poly(A) binding protein cytoplasmic 1)
- SPAG9 (sperm associated antigen 9)
- NPSR1 (neuropeptide S receptor 1)
- ZSWIM6 (zinc finger SWIM-type containing 6)
- STAT3 (signal transducer and activator of transcription 3)
- DDIT3 (DNA damage inducible transcript 3)
- SSH2 (slingshot protein phosphatase 2)
- EFHD2 (EF-hand domain family member D2)
- ARIH1 (ariadne RBR E3 ubiquitin protein ligase 1)
- HM13 (histocompatibility minor 13)
- SERPINB1 (serpin family B member 1)
- LCN2 (lipocalin 2)
- PERP (p53 apoptosis effector related to PMP22)
- LMNA (lamin A/C)
- HMGCS1 (3-hydroxy-3-methylglutaryl-CoA synthase 1)
- PARP4 (poly(ADP-ribose) polymerase family member 4)
- AKAP13 (A-kinase anchoring protein 13)
- KPNB1 (karyopherin subunit beta 1)
- RRBP1 (ribosome binding protein 1)
- PHLDA1 (pleckstrin homology like domain family A member 1)
- LIMA1 (LIM domain and actin binding 1)
- TMSB10 (thymosin beta 10)
- FOSB (FosB proto-oncogene, AP-1 transcription factor subunit)
- LY6E (lymphocyte antigen 6 family member E)
- TM4SF19 (transmembrane 4 L six family member 19)
- RPS6 (ribosomal protein S6)
- MACC1 (MET transcriptional regulator MACC1)
- TMPRSS4 (transmembrane serine protease 4)
- HKDC1 (hexokinase domain containing 1)
- EFNB2 (ephrin B2)
- MDK (midkine)
- HSPA9 (heat shock protein family A (Hsp70) member 9)
- S100A6 (S100 calcium binding protein A6)
- ANKRD17 (ankyrin repeat domain 17)
- NFKBIZ (NFKB inhibitor zeta)
- KIF16B (kinesin family member 16B)
- LDHA (lactate dehydrogenase A)
- TAF15 (TATA-box binding protein associated factor 15)
- LAMA4 (laminin subunit alpha 4)
- NFAT5 (nuclear factor of activated T cells 5)
- ADM (adrenomedullin)
